# LJP006 HS578T 3H-alvocidib-0.12

Organism: Homo sapiens
Source: Enrichr library LINCS L1000 Chem Pert
Set type: genes differentially expressed after treatment with a drug or compound
Resource: https://clue.io/

Up-regulated or higher (85):
ADIRF, AKR1C1, AKR1C2, ALCAM, ALDH3A2, AXL, C3, CARMIL1, CAV2, CERS6, CFB, CILP, CLU, COBLL1, COL4A5, CRABP2, CREB3L2, CXCL5, CYBB, CYFIP1, DNAJC12, EFEMP1, EIF2S3, EIF5A, FBN2,
FHL1, FLRT2, GALNT12, GATA3, GLG1, GM2A, GNB5, GPC4, GPD1L, GPM6A, GSN, GULP1, GUSBP3, HBB, HGF, HMGN3, KYNU, LAMP3, LIMCH1, LRBA, LTBP3, MAN1A1, MDFIC, ME1, MET,
NDNF, NMU, NTS, OLFM1, OSBPL10, OSMR, PAPSS1, PTGS2, RAB31, RARRES1, RBPMS, SCNN1A, SELENBP1, SELENOW, SEMA3A, SEMA3C, SEPTIN10, SERPINE2, SFTPB, SLC26A2, SLC39A6, SMARCA1, ST6GAL1, ST6GALNAC4, TBC1D9,
TBC1D9B, TFPI2, TGFB1, TGM2, TMEM45A, TPD52L1, TPM2, TSPAN13, UBE2M, WFDC2

Down-regulated or lower (156):
ADM AHR AKAP8 ARID4B ARID5B ARL4C ATF3 AURKA BAG5 BAMBI BHLHE40 BTG1 C3orf52 CBR3 CCDC59 CCN1 CCNE2 CCNF CCNL1 CDC25A CDC25B CDCA4 CDKN1B CEBPB CEBPG
DDIT3 DDIT4 DLC1 DNAJB1 DUSP1 DUSP6 DYRK2 E2F3 EDN1 EED EGR2 EIF4A1 EIF5 ETS2 F2RL1 FABP7 FASTKD5 FBXL12 FBXL14 FEM1B FOSL1 FOSL2 FZD7 GADD45A GADD45B
GDF15 GEM GTF2B H2AX HERPUD1 HES1 HILPDA HMOX1 HOXA10 HOXA5 HSPA1A HSPA6 ID2 IER2 IER3 IER5 IFRD1 INAVA INSIG1 IRS2 IVNS1ABP JMJD6 JUN JUNB KDM3A
KLF10 KLF4 KLF6 LDLR LOC388796 MAD2L1BP MAFB MAFF MARCKS MAT2A MCL1 MED17 MIR22HG MTF2 MYBL1 MYC NCK1 NEDD9 NET1 NFIL3 NFKBIA NGDN NOP56 NRN1 NUP153
NUP62 NXT1 PELI1 PER2 PHLDA1 PLK2 PMAIP1 POLR1C PROM1 RAP2B RBM15 RBM39 RGS4 RLF RNF138 RNF19B RPP38 RRS1 RSBN1 SCAF8 SCGB2A1 SERPINE1 SERTAD2 SGK1 SIK1
SINHCAF SLC20A1 SLC2A3 SLC38A2 SLC5A3 SMAD7 SOX9 SPRY2 SUV39H1 TBPL1 TFAP2A TGIF1 TIMM22 TIPARP TLR4 TOB1 TSC22D2 TUFT1 VCPKMT VEGFA VEZF1 WDR82 WEE1 XBP1 YRDC
YTHDF2 ZCCHC2 ZFAND5 ZFP36 ZFP36L1 ZFP36L2
